# CPC008 HT29 6H-BRD-K14749055-10.0

Organism: Homo sapiens
Source: Enrichr library LINCS L1000 Chem Pert
Set type: genes differentially expressed after treatment with a drug or compound
Resource: https://clue.io/

Up-regulated or higher (32):
ABCA1 ABCC3 ADH5 AKAP13 ANGPT2 AOX1 AP2S1 APOBR ASPN ATG9A ATP2B2 CALM1 CAT CBLL1 CD84 CDC42EP1 CDH9 CENPN CLCN6 DCUN1D4 DSG2 DUSP7 GAA GPER1 HACD3
HRC JUN KANSL1L MPC2 MVB12B RFX1 SMIM7

Down-regulated or lower (27):
- ACRV1 (acrosomal vesicle protein 1)
- ADRB3 (adrenoceptor beta 3)
- AGXT (alanine--glyoxylate aminotransferase)
- AMDHD2 (amidohydrolase domain containing 2)
- ATP2B1 (ATPase plasma membrane Ca2+ transporting 1)
- AURKA (aurora kinase A)
- BEX4 (brain expressed X-linked 4)
- BMP15 (bone morphogenetic protein 15)
- CLDN14 (claudin 14)
- CXCR1 (C-X-C motif chemokine receptor 1)
- DKK3 (dickkopf Wnt signaling pathway inhibitor 3)
- DLEC1 (DLEC1 cilia and flagella associated protein)
- DPF2 (double PHD fingers 2)
- DR1 (down-regulator of transcription 1)
- FGA (fibrinogen alpha chain)
- FXYD7 (FXYD domain containing ion transport regulator 7)
- HTR3A (5-hydroxytryptamine receptor 3A)
- HUNK (hormonally up-regulated Neu-associated kinase)
- HUS1 (HUS1 checkpoint clamp component)
- HUWE1 (HECT, UBA and WWE domain containing E3 ubiquitin protein ligase 1)
- IGFBP1 (insulin like growth factor binding protein 1)
- IL22RA1 (interleukin 22 receptor subunit alpha 1)
- IL6ST (interleukin 6 cytokine family signal transducer)
- MTCL1 (microtubule crosslinking factor 1)
- NOS3 (nitric oxide synthase 3)
- OXA1L (OXA1L mitochondrial inner membrane insertase)
- PPP6R1 (protein phosphatase 6 regulatory subunit 1)
